# levopropoxyphene-5083

Organism: Homo sapiens
Source: Harmonizome dataset CMAP Signatures of Differentially Expressed Genes for Small Molecules
Set type: small molecule perturbation
Association: gene-small molecule associations by differential expression of gene following small molecule perturbation
Measurement: gene expression by microarray

Increased expression (99):
- ABCA2 (ATP binding cassette subfamily A member 2)
- AFF2 (ALF transcription elongation factor 2)
- ALOXE3 (arachidonate epidermal lipoxygenase 3)
- ANK1 (ankyrin 1)
- ARPIN (actin related protein 2/3 complex inhibitor)
- ARTN (artemin)
- ARVCF (ARVCF delta catenin family member)
- BTG4 (BTG anti-proliferation factor 4)
- CACNG1 (calcium voltage-gated channel auxiliary subunit gamma 1)
- CADM3 (cell adhesion molecule 3)
- CASP5 (caspase 5)
- CCDC33 (coiled-coil domain containing 33)
- CCDC85B (coiled-coil domain containing 85B)
- CD3D (CD3 delta subunit of T-cell receptor complex)
- CFHR4 (complement factor H related 4)
- CLEC3B (C-type lectin domain family 3 member B)
- CREBZF (CREB/ATF bZIP transcription factor)
- CYP2B7P (cytochrome P450 family 2 subfamily B member 7, pseudogene)
- DCLK2 (doublecortin like kinase 2)
- ELOA2 (elongin A2)
- EPB41L1 (erythrocyte membrane protein band 4.1 like 1)
- FBXO2 (F-box protein 2)
- FGF4 (fibroblast growth factor 4)
- FGF6 (fibroblast growth factor 6)
- FMO3 (flavin containing dimethylaniline monoxygenase 3)
- FRMPD1 (FERM and PDZ domain containing 1)
- GABBR2 (gamma-aminobutyric acid type B receptor subunit 2)
- GATA4 (GATA binding protein 4)
- GNG4 (G protein subunit gamma 4)
- GNMT (glycine N-methyltransferase)
- GRM2 (glutamate metabotropic receptor 2)
- GSK3A (glycogen synthase kinase 3 alpha)
- H3-4 (H3.4 histone, cluster member)
- HESX1 (HESX homeobox 1)
- HEYL (hes related family bHLH transcription factor with YRPW motif like)
- HGD (homogentisate 1,2-dioxygenase)
- HNRNPDL (heterogeneous nuclear ribonucleoprotein D like)
- HOXD13 (homeobox D13)
- HRG (histidine rich glycoprotein)
- IL18R1 (interleukin 18 receptor 1)
- IL37 (interleukin 37)
- JUND (JunD proto-oncogene, AP-1 transcription factor subunit)
- KCNF1 (potassium voltage-gated channel modifier subfamily F member 1)
- KDM4B (lysine demethylase 4B)
- KIF25-AS1 (KIF25 antisense RNA 1)
- KRT17 (keratin 17)
- LSS (lanosterol synthase)
- LY9 (lymphocyte antigen 9)
- MBD2 (methyl-CpG binding domain protein 2)
- MDM2 (MDM2 proto-oncogene)
- MEP1B (meprin A subunit beta)
- MGC2889 (uncharacterized protein MGC2889)
- MINDY1 (MINDY lysine 48 deubiquitinase 1)
- MMP9 (matrix metallopeptidase 9)
- MSR1 (macrophage scavenger receptor 1)
- MTSS2 (MTSS I-BAR domain containing 2)
- MYL10 (myosin light chain 10)
- NAA80 (N-alpha-acetyltransferase 80, NatH catalytic subunit)
- NELL2 (neural EGFL like 2)
- NF1 (neurofibromin 1)
- NOP16 (NOP16 nucleolar protein)
- NOTCH3 (notch receptor 3)
- NPPB (natriuretic peptide B)
- NR2E3 (nuclear receptor subfamily 2 group E member 3)
- NR4A1 (nuclear receptor subfamily 4 group A member 1)
- NRG1 (neuregulin 1)
- OR10H1 (olfactory receptor family 10 subfamily H member 1)
- PCDH12 (protocadherin 12)
- PDE4C (phosphodiesterase 4C)
- PGLYRP4 (peptidoglycan recognition protein 4)
- PHLDB1 (pleckstrin homology like domain family B member 1)
- PILRA (paired immunoglobin like type 2 receptor alpha)
- PIWIL1 (piwi like RNA-mediated gene silencing 1)
- PLAC4 (placenta associated 4)
- PRO2964
- PRSS50 (serine protease 50)
- PTGDR2 (prostaglandin D2 receptor 2)
- PURA (purine rich element binding protein A)
- RAP2B (RAP2B, member of RAS oncogene family)
- RCE1 (Ras converting CAAX endopeptidase 1)
- RFPL1 (ret finger protein like 1)
- RUNX1T1 (RUNX1 partner transcriptional co-repressor 1)
- SEC63 (SEC63 protein translocation regulator)
- SHANK1 (SH3 and multiple ankyrin repeat domains 1)
- SLC16A6 (solute carrier family 16 member 6)
- SLC5A2 (solute carrier family 5 member 2)
- SNX1 (sorting nexin 1)
- SYCP2 (synaptonemal complex protein 2)
- TBC1D22A (TBC1 domain family member 22A)
- TDRD12 (tudor domain containing 12)
- THAP9 (THAP domain containing 9)
- TRAPPC9 (trafficking protein particle complex subunit 9)
- TSSK2 (testis specific serine kinase 2)
- UPB1 (beta-ureidopropionase 1)
- VGLL3 (vestigial like family member 3)
- WDR62 (WD repeat domain 62)
- XRCC4 (X-ray repair cross complementing 4)
- ZMYND8 (zinc finger MYND-type containing 8)
- ZNF224 (zinc finger protein 224)

Decreased expression (98):
ADPRM, ALKBH4, ANXA10, ARHGAP24, ASPSCR1, ATG16L1, B4GALNT1, BACH2, BBOF1, BEX1, C1orf105, CABYR, CBX8, CCDC85C, CCP110, CD82, CDC42EP1, CENPO, CHMP6, COLGALT2, CPED1, CXCL2, CYP26B1, DCAF4, DNAJC28,
EDIL3, EFNA3, ETS1, FANCE, GALT, GAREM1, GID4, GLS2, GNAZ, GPATCH2L, GPC3, GPX2, H2BC11, HOXA1, IER3IP1, INCENP, KCNJ2, KLF2, LRFN3, MAGEH1, MAST3, ME3, MED15, MOCS1, MUM1,
MYH9, MYL12A, MYLIP, NFKBIE, NFKBIL1, NINJ1, PAK3, PALMD, PARPBP, PDZD2, PHC1, PLA2G15, PLCD1, POLR1F, PRKCE, PRMT7, PTK7, QSER1, R3HCC1L, RNF39, RPL23AP32, RRAGB, RUSC2, SCUBE3, SERGEF,
SIRAL2, SLC3A1, SLC4A8, SLITRK5, SMARCD3, SPRYD7, STK16, SUGCT, SUV39H2, TMEM127, TMEM212, TMEM51, TUBA3C, TXLNG, UAP1L1, WDR25, YOD1, ZFP30, ZMAT5, ZNF227, ZNF76, ZNF8, ZXDC
